# CPC017 HEPG2 6H-wortmannin-10.0

Organism: Homo sapiens
Source: Enrichr library LINCS L1000 Chem Pert
Set type: genes differentially expressed after treatment with a drug or compound
Resource: https://clue.io/

Up-regulated or higher (33):
NALF2 EPAS1 ARIH1 EFCAB11 FNDC3A CLEC4A COL1A1 PTBP2 JPT2 TLCD3A KIF20A HLF MARS1 EBP GNB1L DERA COMMD4 BIRC2 FDFT1 ADCYAP1 PACSIN3 CEP97 C1orf35 LAMA2 ANKMY1
RHOV LEPR DEFB1 PYGL CYP51A1 ERAP1 CPN2 ERVMER34-1

Down-regulated or lower (48):
- DPF2 (double PHD fingers 2)
- RPA1 (replication protein A1)
- HBB (hemoglobin subunit beta)
- PKLR (pyruvate kinase L/R)
- ITGA8 (integrin subunit alpha 8)
- HNRNPL (heterogeneous nuclear ribonucleoprotein L)
- ATP6V0E1 (ATPase H+ transporting V0 subunit e1)
- PDE4DIP (phosphodiesterase 4D interacting protein)
- MLLT11 (MLLT11 transcription factor 7 cofactor)
- TGM2 (transglutaminase 2)
- MMP2 (matrix metallopeptidase 2)
- CD55 (CD55 molecule (Cromer blood group))
- RAB3GAP1 (RAB3 GTPase activating protein catalytic subunit 1)
- REEP4 (receptor accessory protein 4)
- ZNHIT6 (zinc finger HIT-type containing 6)
- CNOT8 (CCR4-NOT transcription complex subunit 8)
- CHI3L1 (chitinase 3 like 1)
- IL22RA1 (interleukin 22 receptor subunit alpha 1)
- DHRS2 (dehydrogenase/reductase 2)
- CDC40 (cell division cycle 40)
- ZNHIT2 (zinc finger HIT-type containing 2)
- RETREG2 (reticulophagy regulator family member 2)
- KAZN (kazrin, periplakin interacting protein)
- CLSTN1 (calsyntenin 1)
- TAFAZZIN (tafazzin, phospholipid-lysophospholipid transacylase)
- ZNF783 (zinc finger protein 783)
- ARHGAP33 (Rho GTPase activating protein 33)
- IGFBP1 (insulin like growth factor binding protein 1)
- FKBP1A (FKBP prolyl isomerase 1A)
- ZNF79 (zinc finger protein 79)
- CCL18 (C-C motif chemokine ligand 18)
- MTMR7 (myotubularin related protein 7)
- NPEPL1 (aminopeptidase like 1)
- RREB1 (ras responsive element binding protein 1)
- SERPINB13 (serpin family B member 13)
- CALU (calumenin)
- ABCC8 (ATP binding cassette subfamily C member 8)
- ZNF787 (zinc finger protein 787)
- COPB2 (coat protein complex I subunit beta 2)
- WASHC3 (WASH complex subunit 3)
- ALMS1 (ALMS1 centrosome and basal body associated protein)
- DNAH17 (dynein axonemal heavy chain 17)
- AURKA (aurora kinase A)
- CSGALNACT2 (chondroitin sulfate N-acetylgalactosaminyltransferase 2)
- ZNHIT3 (zinc finger HIT-type containing 3)
- AVEN (apoptosis and caspase activation inhibitor)
- TCF12 (transcription factor 12)
- BCL6 (BCL6 transcription repressor)
